# KIF19

Organism: Homo sapiens
Source: Harmonizome dataset LINCS L1000 CMAP CRISPR Knockout Consensus Signatures
Set type: gene perturbation
Association: gene-gene associations by differential expression of gene A following perturbation of gene B
Measurement: gene expression by L1000 assay

kinesin family member 19 (NCBI Entrez Gene Database, 124602)

Increased expression (248):
RPS4Y1, S100A8, NFATC3, EIF1AY, KDM5D, JCHAIN, MCOLN1, CSTA, S100A9, LTF, WDR7, S100A2, TPSAB1, SERPINB5, MMP9, KRT19, CPA3, TMEM158, DDX3Y, HLA-DQA1, CSRP3, SDC1, GAPDH, PID1, CD52,
ARNT2, HBB, GALNT3, SLC39A8, KRT5, OLFM4, LYZ, CPB1, ZNF395, CASP2, PSMF1, RAPSN, PLA2G4A, DCK, RAB25, CEACAM6, CTSK, AQP9, MMP12, RARRES2, EPB41L4B, KRT17, CD9, PRKACB, USP9Y,
FCN1, DEGS1, RNASE1, FPR3, PAPSS1, SNAI2, SSBP2, TAGLN, NVL, DEFA4, CYP1B1, FCGR2B, GREM1, SRP9, KRT14, VTCN1, CKAP4, KRT15, SH3BGRL, CHI3L1, GABRP, THAP12, JAG1, ESRP2, CYBB,
CLEC7A, EHF, S100A12, CCL13, NELL2, CD14, PLA2G7, GZMB, TOX3, CST6, CAMP, TMEM45A, BPI, AHSP, IL1RN, FCER1A, CCR2, UXT, BANK1, HBD, LUM, GALNT1, CLEC4A, ESRP1, TMEM106B,
GCHFR, DSE, TTTY15, GZMA, SLC6A8, CEACAM8, TACSTD2, H1-0, CD40, ACP5, ALDH3A2, CDK14, ADH1B, CNPY3, ACTN1, RXRA, CCR1, PRDX2, SNRNP40, KYAT3, TSPAN4, ADAMDEC1, HNRNPL, TBC1D9, GRK2,
MNDA, MYCL, PON3, LRRC15, MARCO, INSIG1, KLRB1, SDC2, EPHX1, OSBPL8, RNASE6, MAD2L1, PLEKHF2, MS4A1, LSM2, NMU, DCLK1, CDH3, CCL18, HSD11B1, CLEC10A, RLIG1, DCN, DSP, SRD5A1,
DBF4, CD48, MMP1, GNA11, CD163, UAP1, ATXN10, ALDH1B1, ASPN, SLC16A1, SSR3, IGSF6, RPA3, KLHDC3, PAX5, NUTF2, TENT4A, MAOA, RIN2, SELENBP1, YEATS4, CYP4B1, HNMT, HMGB1, HOPX,
FRZB, SELENOF, GARS1, CXCL9, CCR5, ALOX5, PRKCB, DNMT3A, TLN1, POU2AF1, CLC, TLR1, POLR2L, PAK1IP1, KLF5, AEBP1, CRLF1, NDUFB6, ALAS2, EREG, GTF2A2, ITGB3BP, CST7, C1QA, AP1M2,
PLPP3, GSTT1, ATF1, FCGR3B, KRT16, CCNA2, SLCO1B3, TMEM14B, IDH3B, TMEM106C, DEK, SPRR1B, CREB1, MAP7, PERP, AIMP1, PTMS, RAB5C, KCNG1, CASP8, SSX2IP, LPAR6, COL6A2, IL2RB, LCK,
PIK3CA, GET1, LRRC40, CD8A, BAD, MMP8, PKP1, ACTL6A, NUDT1, PRSS8, HLA-DQB2, TCL1A, GLO1, PTK7, ATP11B, APMAP, CD209, FBLN1, KRT6A, LSP1, ENC1, TIPRL, BCL7A

Decreased expression (248):
XIC SMC1A KCNJ16 LGALS3BP AGT TNFAIP3 CDH2 MBD1 COL9A3 DKK1 HSPA1A MTUS1 MGLL DHRS2 TNFRSF10B ABLIM1 RTN2 IFI27 LRP4 OXTR NRCAM CXCL8 GOLGA8H LMO2 MYBPC1
HSPB8 GOLGA8A CX3CR1 TAC1 ELOVL2 PBX3 TSPAN8 RET JAM3 AREG TM4SF1 IER5 MAMLD1 TFF1 CAPN3 OXA1L RGS1 DMD CXCL2 PFKFB3 SNAP25 MID1 BIN1 NOTCH2NLA IL6ST
ADAMTS5 DLK1 NUDT9 SFRP1 SLC16A4 ANK2 UCP2 GPC3 JAM2 PRRG1 SPRED2 GLDC GNAI1 PDZK1 ERAP2 PLLP STX16 JPT1 ABCC4 MVP PTHLH RAB11FIP1 DDX11 ATF3 MT2A
GAD1 C3 BCAT1 CRYAB APOD MATN2 PUDP HOMER1 SGK1 GREB1 WIF1 SLC4A4 SACS ASS1 PDZK1IP1 MYOF ABAT RASSF2 DZIP1 AKAP12 MAL KLK11 BTF3P11 SULT1C2 FHL1
IFIT3 FGF9 CALB1 OLFML2A ABCB1 IGF1R LAMA3 IGF2BP3 OPHN1 WNK1 TNFSF10 MT1E TCIM ITIH5 LIMS1 RBPMS EGR3 DST MAOB AHNAK AFF1 KLK6 CXCL12 FGF1 SASH1
ALDH1A1 JPT2 EDN3 SPATA20 FILIP1L LAMB1 ZMAT3 DOK5 ASRGL1 UBA7 CRAT TRIP6 MSLN GPRC5B LOC283683 COBL AQP1 HSPA12A DNAJC6 BMP7 DEFB1 EGR1 RAB29 PLK2 NEAT1
ADAMTS1 PDCD4 IER3 OLFML3 PLAAT3 KLK10 MT1HL1 MT1H NID2 SYNGR2 ASCL1 FOSB ATP6V1D THBS4 MAGEA3 SPATS2L IGF2BP2 PKD1P1 AKAP8 KLHL41 GAB2 PTPRN2 LMCD1 USP9X DEFB4A
MAGED2 FRY SPRY2 MAGEA12 IGBP1 ALDH8A1 STC1 GSTP1 THSD7A TMEM255A RPS27L MAST4 SORBS1 ATP1A2 RGS5 FAXDC2 UBA1 MPPED2 EEIG1 ADGRG6 FGFR1 ABHD4 CFI ZEB1 SLC12A2
OSBPL9 PDZD2 MAP1A MEG3 PLCE1 ACSF2 LAT2 PADI2 MICAL1 PEG3 RHBDF1 SCG5 ASPA PLP1 LTBP2 WWTR1 BATF3 EEF1A2 DNAJB1 PLS3 EPB41L3 FXR1 SGCE ADCY9 CAVIN2
SERPINA5 AFP LAMC1 MAGEA1 HMBOX1 LAMA2 PLIN3 TRIM22 ZNF721 PRKCA CACNA1D TSPAN3 KDM6A WIPI1 NES SNHG32 SRPX GSTM3 MXRA5 COL15A1 TGFBR2 FCGBP CPD

Link: https://ncbi.nlm.nih.gov/gene/124602
